# MARK4

Organism: Homo sapiens
Source: Harmonizome dataset LINCS L1000 CMAP CRISPR Knockout Consensus Signatures
Set type: gene perturbation
Association: gene-gene associations by differential expression of gene A following perturbation of gene B
Measurement: gene expression by L1000 assay

MAP/microtubule affinity-regulating kinase 4. This gene encodes a member of the microtubule affinity-regulating kinase family. These protein kinases phosphorylate microtubule-associated proteins and regulate the transition between stable and dynamic microtubules. The encoded protein is associated with the centrosome throughout mitosis and may be involved in cell cycle control. Expression of this gene is a potential marker for cancer, and the encoded protein may also play a role in Alzheimer's disease. Pseudogenes of this gene are located on both the short and long arm of chromosome 3. Alternatively spliced transcript variants encoding multiple isoforms have been observed for this gene. [provided by RefSeq, Dec 2010] (NCBI Entrez Gene Database, 57787)

Increased expression (249):
MAGEA3, XIC, DHRS2, DNAJA3, ANXA3, SLCO4A1, GOLM1, CA2, MBOAT7, CD55, HSPH1, S100A12, DEFA4, TRIB3, GOLGA8A, SMC1A, ABAT, F13A1, STAT1, SLC39A14, S100P, CCP110, SLC38A1, ALOX5, IL32,
RAD23B, KRT18, STC2, WSB1, PLOD2, STK39, CEACAM8, CEACAM6, SGK1, PAX6, PCNA, F2RL1, CUX1, LOXL2, F5, CAB39, CCNB1, NEAT1, MGAM, IFI30, MAGEA12, PHACTR2, HACD1, FGFR3, GAS7,
CD163, FPR1, GALNT12, KLF9, COL5A2, PPP2CB, LYZ, SLC20A1, CXCL13, SLC38A2, CDA, HK2, DSE, TAP1, PLS1, GCH1, GNAS, EIF2S3, ARG1, MT1F, MT2A, RNF6, SOD2, DMTF1, RHOB,
PDE8A, MMP9, SLC25A46, CKS2, CAMP, CXCL8, SLC19A2, CPS1, MICB, BLTP2, MT1M, HSPA1A, FSTL3, ABHD3, SERPINA1, HHEX, CRISP3, TFRC, SLC46A3, ASNS, MTCL1, MYRF, SORL1, NIT1, WASF1,
MAGEA1, CDKN1A, SLC31A2, ITGAM, LEF1, CRTC3, ANKRD28, GALNT7, LYST, IL6ST, PLXNB2, MICAL2, PURA, WIPF1, DMXL2, MT1G, CXCL10, COL6A1, FOXD1, RASGRP1, DACT1, ERBIN, ISG15, AKAP11, CPD,
SNX10, HOXB6, CYFIP2, HMGCS2, DOCK9, ADM, RTN2, ANKRD10, MFSD1, MT1E, ACD, C5AR1, ADARB1, NAMPT, IMPA1, IL1R1, DNAJC15, PON2, FBXO21, SMYD2, IQGAP2, NCOA1, DLG1, HDGFL3, SH3BP4,
EIF5A, BTBD3, TPM4, SERPING1, HS2ST1, ST18, RNF13, SCARB2, H2AC6, IRS1, VAMP7, MNDA, TPBG, AFG2B, FUCA1, STAM, DSP, TSPAN5, PARP12, FCN1, LGALS3BP, TNNT1, CTNNAL1, RAB8A, KRT8,
ZNF281, NR2F6, FEZ2, IL6, MINK1, ANXA4, CYP4F3, CAMK2N1, AKAP9, G0S2, UGCG, GRB14, SLC7A6, PLA2G4A, ARGLU1, PILRB, SLC16A1, ENTPD4, CD70, FBXL5, LAMB1, LTF, RIDA, TNFAIP1, FUT9,
CITED2, ADIPOR2, SENP6, ZNF638, PFKP, PLBD1, FAM120A, KDM6A, MMP8, CTSL, NUSAP1, GNAQ, IRS2, DDAH1, ABCC1, CES1, NUP50, NFE2L2, DCPH1, TGIF1, MYBL1, MAGEA4, MMD, BPI, CADM1,
KLHL9, GOLIM4, PPM1H, CSAD, FCGR3B, DDX3X, MCM2, ZNF91, CCDC88A, CXCL9, VWA8, USP48, P2RY13, GPR37, SERPINB2, RHOBTB3, CST3, DPY19L2P2, AMPD3, SUCLA2, COL11A1, PLIN2, HERC2, CD58

Decreased expression (250):
RPS4Y1, EIF1AY, CXCL14, BHLHE41, KDM5D, APOD, DDX3Y, GABRP, PTN, RARRES1, A2M, DIPK1A, CYP4B1, NVL, FCGBP, CRABP2, KRT15, PDE4B, FRZB, SFRP4, CHRDL1, PUF60, CYP1B1, KRT14, CLDN8,
NTRK2, DEGS1, PODXL, IMPDH2, SELE, GRB7, MIA, PAPSS2, NES, HNMT, PIP, ZW10, TUBA1A, MDK, SSPN, TSPYL5, PCSK1N, RGCC, RNASE1, KRT5, TCTA, BBOX1, RBM3, CAVIN3, RGS5,
CCN2, NID1, CALML3, PELI1, CX3CL1, MATN2, EPHB3, SCGB1A1, EEF1D, OLFML2A, MMRN1, ESR1, MGP, SERPINB6, LYN, GPM6B, E2F2, CDC42EP3, C19orf53, TIMP3, SCAND1, IGFBP6, KCTD12, JCHAIN, ADIRF,
NOTCH3, ASRGL1, LCP1, GALNT11, MED22, MEF2C, SCGB2A1, TMEM255A, CALML5, RNPS1, PBX3, UCHL1, FXYD6, USP9Y, HEY1, PID1, GIMAP4, SSR2, NDN, MCAM, GPD1L, CYB561, ARMCX2, CKAP4, TBX2,
NEDD9, SLC25A6, PIR, SLC34A2, ATP5MC2, LBH, PLPP3, CD1E, TTTY15, CDC42EP4, AGTR1, KLK5, CRABP1, CCDC85B, CEP15, CRYM, PCOLCE2, RAPGEF5, GAPDH, NME3, RCAN1, PLK1, ARL4A, ITGA7, ID4,
KHDRBS3, SEMA4C, APOC2, IDH2, PRUNE2, NME4, SDC1, SLIT1, RET, PRL, MSMB, ICAM2, TIMP4, ILF2, DCUN1D4, TGFBR3, PRELP, PTHLH, RHOC, MAGT1, SORBS2, SPAG16, PQBP1, ABCB1, PAMR1,
SOSTDC1, AZGP1, RPS6KA2, FBLN5, BIRC5, FIS1, LDB2, BCL11A, LIG1, NRIP3, CX3CR1, RNASE6, ACAT1, SRC, PTPRN2, PDCD4, PGC, GPX3, PGAP3, PABPC4, TXNDC9, HAUS4, QDPR, RAB4A, ADGRF5,
IGF1, LAPTM4B, ASCL1, GTPBP8, ABCG2, SLAMF7, NKX2-1, CLIC5, CYBRD1, ST3GAL5, LGALS9, ACOX2, FAM171A1, LGALS13, TM4SF1, LSM2, OLFML3, SERPINF1, PADI2, LEFTY1, SPRY1, VLDLR, NDNF, TEK, ARHGEF10,
AKR7A2, LTA4H, IRX5, FOLR1, CLDN3, DACH1, MYH11, MAP2K6, PTEN, PARM1, MUC4, FMO2, RUBCNL, CIT, ZNF274, KDR, REG1B, MMP10, SIVA1, HSP90B2P, IMPACT, FAM149A, DEPP1, MLH1, GPC4,
HMGB3, KRAS, EYA2, TNFSF10, RPS14P3, TOX3, SPINK4, PEBP1, XRCC6, SOX11, ANG, DNAJC12, CSN3, EMX2, VWA5A, PSMD3, SERPINI1, SYNM, SLC5A1, XK, PDGFRL, ANAPC15, PDZK1IP1, UROD, SCNN1B

Link: https://ncbi.nlm.nih.gov/gene/57787
